Set: Primaquine-45 mg/kg in CMC-Rat-Liver-1d
Species: Rattus norvegicus
Database: Enrichr library DrugMatrix
Set type: genes differentially expressed in rat or human cells and tissues after a compound
Resource: https://ntp.niehs.nih.gov/drugmatrix/

Up-regulated or higher (337):
Cox7b, Wbp1l, Tubb4b, Tpt1, Pkdcc, Atp5f1d, Pccb, Ndufa5, Etfb, Adh1c, Hao2, Anp32a, Hp, Tst, Popdc2, Mpc1, Cbs, Rnaset2, Helz2, Ube2g2, Cela1, Lamp1, Apoe, Stard10, Kank1,
Gpnmb, Pecr, Chchd3, Nop53, Vkorc1, Idi1, Hmgn1, Hspa8, Kdelr1, Ces1e, Msmo1, Timm13, Cyp4f6, Nfib, Myh9, Prph, Dgat2, Arap1, Cxxc5, Pgrmc1, Dlc1, Fahd2a, Ip6k1, Sod1, Tmem150a,
Gamt, C1qa, Nop10, Adipor2, Ptpn11, Ndufb5, C3, Hsd17b10, Sparc, Gls2, Fgb, Dhtkd1, Cpn1, Tars1, Cfl1, Ctsh, Il6st, Ninj1, Usf2, Ccl6, Insig2, Tarbp2, Hsd17b6, Cept1, Nqo1,
Rpl10, Rida, Mif, Cyb5a, Osgin1, Akt1, Mpnd, Perp, Fads1, Dmgdh, Esd, Ebpl, Lrp1, Furin, Map2k5, Ehhadh, Rps19, Akt2, Kcna2, Fyttd1, C1h19orf12, Dusp11, Crot, Atp5f1c, Pigr,
Havcr1, LOC120102456, Acox2, Sypl1, Bcap31, Pgls, Ak3, Clu, Pcyt2, Ndufv2, Ndufa3, Oxa1l, Mxd4, Rps20, Clta, Glrx3, Hibadh, Bmp1, Rpl23, Os9, As3mt, Sigmar1, Ethe1, H2az2, Psmc1,
Gsta3, Enpp3, Uqcrh, Acsl5, Isca2, Wdr83os, Dcxr, Rrbp1, Nsdhl, Fcna, Pon2, Prkd3, C1s, Son, Cmpk1, C1qb, Hspa5, Luc7l2, Ldhal1, Prdx1, Aadat, Ibsp, F10, Sts, Gabarap,
Acy1, Creg1, Dynlt3, Plg, Tmem183a, Bag1, Ybx1, Ndufb7, Skap2, Cp, Pabir1, Sccpdh, Pck1, Cyp7a1, Oplah, Spp2, LOC120101643, Gpat4, Echs1, Zfp598, Cyp3a23-3a1, Snrnp25, Serpina3n, Slc22a1, Tsc22d1,
Cyp1a2, Slc38a3, Fam120a, Prodh1, Fabp1, Emc10, Pgrmc2, Acaa2, C13h1orf115, Bag3, Akap8l, Kars1, Ugdh, Spop, Fmo3, Tmem205, Nploc4, Rab5if, Mavs, Atp5mc1, Mbl1, Cd74, Rarres2, Ctdsp1, Hadh,
Pgk1, Avpr1a, Alb, Raly, Glod5, Enpp1, Cyp2e1, Serpina3m, Rdh16, Csad, Reep6, Psme2, Glyr1, Rpl10a, Rnf130, Ctsz, Oas1k, Lipc, Pdia3, Lhpp, Oaf, Trim28, Serpina11, Dnajc3, Sdf4,
Vtn, Fbh1, Pacc1, Nudt4, C10h5orf15, Pemt, Sult1e1, Rps6, Cyp2c6, LOC685548, Atp5f1a, Fmo1, Park7, Ei24, Marchf6, Laptm4b, Fam162a, Psma4, Akr1a1, Retsat, Psmd2, Ahcy, Acat1, Psmd5, Txndc15,
HSD3B, Rpl29, Tm4sf4, Foxa2, Trappc1, Acsl1, Tmem176a, Hexa, Wbp2, Rps11, Cops2, Sdcbp, Cavin3, RGD1309362, Sult2a1, Sdhb, Stard7, Nlgn2, Lamtor4, Psmb7, Fth1, Serping1, Ndufb10, Eif2s3, Cops6,
Hcfc1r1, Mst1, Cpq, Serpina3c, Gstt3, Cfi, Apoc1, Aldh6a1, Hectd1, Mtarc1, Agt, Fetub, Klkb1, Psmb4, Chmp5, Tyrobp, Abcc2, Atp5mf, Net1, Selenbp1, Rnasek, Ang, Slc27a2, Grn, Proc,
Ctbp1, C1qc, Eif3a, Eef2, Ccdc47, Ebp, Slc25a10, Adhfe1, Apoa5, Selenop, Acox1, Tubb5, Cth, Rnf10, Rps8, Rpl39, Dpys, Decr1, C9, Nit2, Psma1, Psmd4, Adtrp, Vdac3, Vegfa,
Abat, Mrps35, Pcbp1, Nr1h3, Nipsnap3a, Srd5a1, Scp2, Zfp638, Plbd2, Lamtor2, Col18a1, Pxmp2

Down-regulated or lower (263):
A2m, Aadac, Abcb11, Acad8, Acadl, Acadvl, Acly, Acsl4, Actl6a, Adi1, Adora3, Adss2, Akr1c14, Akr1d1, Akr7a3, Alad, Aldh3a2, Amacr, Anapc5, Ap2m1, Apcs, Apoa1, Apoa2, Arl1, Armc10,
Asgr2, Tat, Atp5mc2, Atp5mc3, Atp5pb, Atp5po, Atp6v1c1, Azgp1, Baat, Babam2, Bet1, Bkgd, Bpnt1, Bri3, Bzw1, C18h18orf32, C1h11orf58, C1qbp, Ca3, Calm2, Cbr4, Cd14, Cd302, Cdc42, Cdc50a,
Cdo1, Ces1c, Cisd1, Clns1a, Clpx, Cnn3, Comt, Cox14, Cox5a, Cpb2, Crem, Ctsl, Cyp2c11, Cyp2c22, Cyp3a18, Cyp51, Dapk1, Ddc, Dhrs1, Dio1, Dnajc15, Dpp4, Dus1l, Echdc2, Eef1b2,
Egfr, Eif2s1, Eif2s2, Eif5, Ephx1, Ephx2, Fabp7, Fam98a, Fasn, Fbxo9, Fcgrt, Fkbp11, Fkbp1a, G0s2, G3bp2, G6pc1, Gbe1, Gc, Gck, Glul, Glyatl2, Gnmt, Gnpnat1, Grhpr, Grpel1,
Gsta2, Gstm1, Gstp1, Gucy1b2, Gusb, Haao, Hacl1, Hadhb, Herpud1, Hmga2, Hnrnpk, Hpn, Hprt1, Inhbe, Itih4, Itpa, Ivns1abp, Jagn1, Jtb, Kcne2, Kdelr2, Khk, Pnp, Lage3, Lamtor1,
Ldha, Lmbrd1, Ltap1, Lypla2, Lyplal1, Macroh2a1, Maob, Mat1a, Mat2b, Mdh2, Me1, Mgst1, Mrpl15, Mrpl16, Mrpl17, Mrpl28, Mrps7, Mtarc2, Mtch2, Mterf4, Mtx2, Naxe, Ndufb11, Ndufb8, Ndufs7,
Nedd8, Nek7, Nipsnap1, Nme1, Nnt, Nop9, Nptxr, Nr1h4, Nsun2, Nupr1, Orm1, Osbpl9, Pdcd6ip, Pdia4, Pfdn1, Pgam1, Pgcka1, Phb2, Pitpnb, Pmpca, Polr2g, Pon1, Ppa1, Ppp1cc, Ppp1r3c,
Prdx2, Prl3a1, Prodh2, Prr14l, Psma6, Psme1, Psmg1, Pts, Pttg1ip, Puf60, Qprt, Rab11a, Rab38, Rbis, Rbp1, RGD1561181, RGD1564906, RGD1565157, RGD1565889, Rheb, Rnase4, Rnf128, Rnf139, Rnls, Rpl12,
Rpl32, Rpl6, Rps10, Rps17, Rps3a, Rpsa, Rraga, S100a16, Sar1b, Sc5d, Sdc2, Sec11a, Sec22b, Sec23b, Sec63, Serpina10, Slc10a1, Slc22a7, Slco1a1, Spcs3, Sptbn1, Srsf5, St3gal6, Stt3b, Sub1,
SULT1C1, Tbce, Tcp1, Tfrc, Timm23, Timm8a1, Tmed10, Tmed7, Tmem256, Tmem50a, Tmem97, Tnfrsf9, Tprg1l, Trappc6a, Tsku, Tspan12, Ttc13, Txn1, Txnip, Ugp2, Ugt2b15, Unc50, Upb1, Uqcc2, Uqcrc2,
Urah, Urod, Use1, Uso1, Usp3, Vps25, Vps29, Yipf1, Yipf5, Yrdc, Zfand6, Zfp354a, Zfp36l1
